Organism: Homo sapiens
Source: Enrichr library L1000 Kinase and GPCR Perturbations
Set type: genes differentially expressed after knockdown, knockout, mutation or overexpression of the named gene
Resource: https://clue.io/

Up-regulated or higher (300):
SPO11, SIRT2, DRD3, ALOXE3, TEF, WAPL, ELAC1, ACTR1A, CDK2, MAGI2, NEU2, SBSPON, ASCL2, PLCH1, HCN4, ADAMTS8, NUDCD3, RNF39, ZNF549, MED25, ADGB, PLA2G2F, GPC1, MC3R, HIC1,
RNF32, PTPN18, PAK4, HNF4G, SIGLEC7, ADRA1A, DNAH6, UBE3A, BLCAP, GRID2, ZNF355P, DNAI2, MAST4, AIP, TRPC5, IGH, DDX52, NPHP1, ANKRD36BP2, MTHFD2, RCVRN, EDC3, MGAT4C, KRTAP9-9, URB1,
RBM26, KLRA1P, SOX18, HNRNPA3P1, RPS23, DCAF17, TEX12, KCNE1, PDCD11, HES2, TIMM8A, PUF60, FAM224A, RPS19, COX10, PAX8, FLG, PTPN1, ACOXL, ICMT, MAGIX, JPT2, TP53AIP1, PSMC4, SMG5,
SGK2, PRELP, THAP9, EIF4E2, CDKL5, KCNV1, ZKSCAN5, VENTXP1, AGBL3, ASIP, KREMEN2, HEXA-AS1, DOT1L, KDM4A, TBX1, RAPSN, MBL1P, FBXO42, ZBTB40, FAM13C, SLC5A12, VPS39, DGKE, RS1, LPAL2,
FBXO4, BTC, OR7E87P, CLTC, ZNF391, KNL1, KRTAP4-7, SCN7A, TREX2, KIR3DL1, COL4A3, NRDE2, GAN, HSD17B10, ZNF576, ASMT, RBM48, ERC1, CFAP43, PDE6C, GLRA3, CACNA1B, PHF14, ITSN2, USP2,
SUPT5H, IFT54, OGT, PLCB3, SLC8A1, DMAC2, GPR35, CNNM2, PDE12, SLC29A3, MINDY2, PRO2964, CDY1, ARSB, VN1R1, ZPR1P1, PTGS2, LINC03124, SPACA1, MAPRE2, MLL4, IGHV5-78, MAP7D3, TMOD2, GOSR2,
RPL7, PKD2L2, PTPN21, RPS6KA6, BPESC1, UBE2O, ID2, RIF1, H2BC15, MCF2, PSORS1C1, MEAK7, AGTR2, ALG3, IDE, ZNF471, PHLDB1, PCDHB17P, B3GALT1, P2RX2, SNX29P2, SEPTIN2, TLX2, SLC6A9, IL33R,
TAS2R7, RPL37, ADM2, ATXN3L, RASAL2, FOXC2, HTR4, OR2J3, OPA3, CNTNAP3B, LDB3, LTBP4, LRTM1, S100A5, CLDN11, RAB40C, FAM186A, TNFSF18, TLL2, VPS26C, FZD9, RHO, ZBTB7C, RPS2, ANKS1B,
DDX56, STMN3, TRIP11, RARS2, PRPF31, SLC12A9, GFOD2, CHST3, IFNA8, THPO, JUN, PTH, GMEB2, EIF3F, ARHGAP1, STAMBPL1, PURG, CSF2, ZNF3, SMAD5-AS1, ID2B, PCDHGA11, PCDH11X, GPR50, LRAT,
FASTKD4, PDZD7, LOC57399, CPLANE2, GDF5, PPP4R4, PTH1R, RAD52, PRLH, POFUT2, IRGQ, BPY2, GATA2, AKIRIN2-AS1, TXLNG, CLCA3P, NOX3, AXIN1, SLC25A42, NRG1, OR10H3, POLR3D, MORC3, TMEM156, TLL1,
EDA, PWAR5, KAZALD1, RNF216, AP3B1, GEMIN7, URGCP, FAM204A, ZBTB33, LGI2, MGAT3, DLGAP4, PTPRS, CDC42EP2, RBMS2, CCAR2, AP4E1, HLA-DOA, ARK2N, ZNF674, SMG7-AS1, ZNF710, CACNG5, PTTG1IP, MAU2,
KCNQ4, ASCL3, ZNF174, MMS19, BTRC, GABRG3, MYL9, AMELX, LMTK1, GARNL3, TCP11L1, MAGEB3, TEDAR, PLEKHH3, GPR85, OR2B6, EPHB3, NECTIN1, MROH9, TP63, H4C6, CWF19L1, ICOSLG, ENTREP2, CHRNB4

Down-regulated or lower (300):
ACTL7A, ACTR1B, ADAM19, ADAM20, ADAM5, ADAMTS7, ADCYAP1R1, ADGRE3, ADH5, ADRA1D, AKAP4, ASIC3, ATAD5, ATF7IP, ATP5ME, ATP5PF, BECN1, BIN3-IT1, BLVRA, BTG4, BUB1, C3orf36, CABIN1, CABP1, CABP2,
CACNA1I, CATSPERG, CCDC177, CCDC57, CCHCR1, CCIN, CCL16, CCNA2, CCR4, CCR8, CCT8L2, CDADC1, CDK1, CEACAM3, CELSR3, CEP295, CEP43, CFAP410, CHD5, CHRNA10, CNGB1, CRACDL, CROCCP3, CRYAA, CRYGC,
CSNK1G1, CSTPP1, CTAGE11P, CYP2A7P1, DCAF15, DCAF6, DEPDC5, DGCR11, DGCR5, DHRS12, DNM1, DOC2A, EEF1G, EIF4E, EMC3, ERCC4, ETFB, ETV3, ETV7, EXOSC7, FAM149B1, FANCA, FASLG, FBXO24, FBXW10B,
FETUB, FFAR2, FKBP3, FLJ11292, FOXN3-AS2, FOXP3, FSCN3, FSTL4, GABRD, GBX2, GEMIN2, GFER, GIT2, GJA8, GK2, GLE1, GLI2, GNAI3, GOLGA6A, GPR107, GRIN2B, GRK1, GSG1, GSTCD, GTF2A2,
GUCA1B, H2AP, H4C2, HABP4, HCN2, HFE, HGC6.3, HMGXB4, HPCAL4, HRH2, HS3ST3B1, HTR3B, HTR7, HTT, IFT25, IL1A, IL21, ILK, INSRR, KCNAB3, KCNC2, KCNC4, KCNJ9, KLF17P1, KLHDC2,
KLHL22, KLHL29, KLK15, KRT3, LARP7, LDHC, LHX5, LILRA5, LOC100127972, LOC100129250, LOC100130331, LOC100131825, LOC100288594, LOC100507284, LOC441601, LSM3, LY6G5C, MASP1, MASP2, MED18, MIR600HG, MOGAT2, MRPL41, MRPS16, NACA,
NAGLU, NCAPH2, NDUFA2, NDUFB6, NENF, NIPSNAP1, NKX6-1, NR6A1, NUP188, OCLM, OR1F2P, OR3A2, OR5I1, OR7E24, PADI4, PCDHA5, PCMT1, PCNX1, PCNX2, PDCD2, PDE11A, PDPR, PDX1, PGK2, PGM1,
PHAF1, PHF7, PKDREJ, PLAAT2, PLSCR2, POMP, POMT2, PON1, POU3F4, PPM1A, PPP1R2C, PPP6R2, PRKACG, PRKN, PRM1, PRORP, PRPS1L1, PRY, PSG11, PSME2, PSPN, PTCH2, PTTG3P, PXN, RAB28,
RAD23B, RBBP9, RBMXL2, RBX1, RERE, RFPL2, RFPL3, RGR, RGSL1, RNASEH2B, RPL27, RPL32, RPL41, RPL9, RPS10, RPS13, RPS14, RPS15A, RPS18, RPS29, RPS2P45, RPS3A, RPSA, RSPH6A, S100A13,
SAMD4B, SAP30, SARDH, SBF1, SCARB1, SCCPDH, SFI1, SH2D3C, SHCBP1L, SIRT5, SLC39A9, SLC4A5, SLC5A7, SLIRP, SNTB1, SOD2, SOX2, SPIN2A, SREBF2, SSBP1, SSX7, ST3GAL2, ST7L, STX8, SUGP2,
SUMO1, SYT12, TAAR3P, TACR1, TADA3, TAF6, TAF9B, TAP2, TAS2R4, TBX6, TCEA2, TCL6, TEKT2, TEX13B, TFDP3, TFR2, TIMELESS, TMA7, TMEM143, TMSB10, TNRC6B, TOP2A, TPT1, TRAFD1, TRD,
TRHR, TSPY1, TTLL5, TUBG2, TULP2, UBE2L6, UCP3, ULK4, USP19, USP22, VPS13A, VPS37A, VWA7, XRCC6, ZBP1, ZC3H7B, ZFR2, ZMAT4, ZNF154, ZNF221, ZNF484, ZNF507, ZNF688, ZNF76, ZNF821

Gene list: VRK2 knockdown 96h A375
